Organism: Homo sapiens
Source: Enrichr library LINCS L1000 CRISPR KO Consensus Sigs
Set type: genes differentially expressed after knockdown, knockout, mutation or overexpression of the named gene
Resource: https://maayanlab.cloud/sigcom-lincs/#/Download

Up-regulated or higher (241):
HERC6, GPX7, PROM1, IRF7, TAC1, AZGP1, CYBA, HOXC6, PCK1, SAT1, S100P, ZG16, PITPNC1, MT1M, CLDN3, SNAI2, ATOX1, SMURF2, CLDN10, RELB, GADD45A, OLFML3, VAMP8, NPIPB3, ABCA8,
JUNB, MFAP2, RRAGC, RRAGD, MMP1, SNAP25, BUD31, CD59, MSX1, LGALS1, RCN1, DUSP6, EGR3, SMAD3, MFAP3L, IFI35, SOX9, HERC5, IL6R, CLDN4, G0S2, HMOX1, XBP1, TUBB2A, CXCL1,
CEACAM1, KLF2, PHLDA2, ELOVL1, ISG15, STX18, SEMA5A, IFITM3, STAMBP, TIMP1, MIF, PPP1R15A, IFIH1, UBE2L6, PTN, GNG7, ABCB1, CDKN1A, NDUFB7, TNIP1, GNAS, AHCY, IFITM2, CXCL8, HSD11B2,
RASSF2, PCSK1N, SCGB2A1, PLIN2, SPINK4, MRPS16, CD37, CCN1, CREB3L1, KLF6, HTRA1, KLF4, RASGRP2, AOC1, EFNB2, DLK1, GRN, MAGEH1, GOT1, LIF, SPON1, PTX3, CTSG, FKBP11, CANT1,
TCL1A, CREM, GLRX, ATF3, SP100, COL9A3, SRPX, IFI44L, IL1B, GYPC, MLF1, OAT, NEFH, PMAIP1, STK10, HSPA1A, ECM1, CPM, SLC26A3, IFI27, ERCC1, MAFF, SLC12A2, HSPA2, CLCA1,
IL17RB, CHAC1, TEX10, GUCY1A1, INHBA, SP110, EIF5A, IFI6, GPR137B, ANXA6, RAMP1, S100A7, NVL, QPCT, NEU1, PAGE4, MAP1LC3B, ATP6V0D1, MAOB, IFI44, MUC2, FOSB, RBP1, ETFB, EDN3,
BCL2A1, CALML5, LAPTM5, SERPINB2, ARHGEF2, EGR1, LAT2, DUSP5, SWAP70, ADAMTS1, EMX2, BBOX1, MGLL, SERHL2, TARP, AREG, AKAP12, MDK, IER2, ARG1, TNFRSF10B, CTH, ACSL5, AKIRIN1, GPM6B,
RCAN1, GDF15, RUBCNL, SGCE, BPHL, PLIN3, NFIL3, SPRY4, HOMER3, RHOC, ZIC1, IFIT1, HLA-A, THBS1, BTG1, ITM2C, LAMC2, RPS27L, RSAD2, CLIP2, ARMCX1, ODC1, CXCL3, PEG3, PDCD4,
MT1E, TIMM9, SLC5A6, BASP1, ABCG2, CEMIP, LCP1, TFPI2, HMGA1, RPL26L1, IL1A, DDIT3, DNAJB6, TNFAIP3, IFITM1, ICAM2, APOD, TSPAN5, IER5, PPIF, KRT19, CXCL12, REG1B, LCN2, FABP5,
KLF10, IL13RA2, ISG20, CAP1, INAVA, NT5E, SCG5, SLC1A1, CAB39, HLA-B, PBLD, TENT5A, ZFP36, MX1, SLC44A4, PYCARD

Down-regulated or lower (250):
PIGB, DDR2, ALOX5, FZD10, RGS13, SLC6A8, PGD, PNISR, FAM13A, PAK2, CAV2, ZFC3H1, PCYOX1, CD2, TRIM29, KYNU, TFAP2A, TAGLN, ABCC1, LYZ, MMP12, PNPLA6, KIF14, SAA4, SLC27A3,
EFEMP1, CA9, SUCLA2, LAMA5, CFH, DPYD, TPD52L1, MAGEA12, GMCL1, LRP8, FUBP1, DLG1, LEF1, WNT5A, RARRES2, CBX1, NIT1, DIXDC1, MPZL2, FPGS, SDC2, CXCL10, CFB, AK4, LIMCH1,
SNX10, AKR1C3, CTSH, RPS4Y1, CDKN1B, CCL18, MCCC2, EPB41L4B, PTGER4, CAV1, ST6GALNAC5, ADAMTSL3, C1QA, GCLC, PPL, MAGEA6, TMEM123, S100A2, ATMIN, GPX2, CBS, CCP110, GPNMB, RXRA, FZD2,
PRKCI, MAD2L1, SPR, NTS, DDHD2, RDX, SLIT2, GABRE, SERPING1, SLCO3A1, SCD, CRTC3, UPK1B, ANOS1, MET, CXCL9, SLPI, TMT1A, SKP2, NUCKS1, DNAJA3, EMC2, CBX3, KRT17, SNX1,
ADARB1, MAGEA3, TP63, TMEM14A, PAFAH1B1, KIF23, EIF2AK1, IDO1, DPYSL3, LMO3, SPRR3, TIA1, MEIS2, EDEM1, NRCAM, CCR2, PAN2, ACSL4, NRN1, F13A1, GCA, CYP26B1, FADS1, IRS1, PBK,
TTN, SORD, PMP22, AKR1B10, HNRNPA3, LTBP2, PLEKHJ1, HACD1, C1QB, ESYT1, TNFSF13, PIR, ELP1, ABCB6, ICMT, DPAGT1, CCNB1, ID1, HNRNPH1, UBP1, PPP2R1B, TULP4, C1R, FGG, PBX1,
IL32, ARPP19, SREBF1, CRIM1, MAN2A1, GAS1, FBP1, MRTFB, CAND1, SLC29A1, EIF4G1, GBP2, KDM5D, MMP2, TMCC1, C7, CHST1, PUS7, JADE1, DUOX2, TNS3, SMYD2, S100A8, CP, KIF1B,
YTHDC2, ACTC1, MYO5C, DHCR24, POSTN, EIF1AY, MTCL1, C1RL, GLUL, LUM, DAPK1, FBLN1, SYNC, TYMP, SUN1, OLFM1, ENO2, NOTCH2, EGLN3, AKR1C2, PSCA, GZMK, LTA4H, PRKD3, AOC3,
MDFIC, COXFA4L2, RIMS3, AKR1C1, PCP4, CADM1, ECT2, NACC2, PHACTR2, NAV2, FGL2, CLDN1, ASPM, LUC7L3, SLC25A46, SUB1, TGM2, MYL9, SPP1, CFD, RGS5, PPP1R3C, ITM2A, APPBP2, SERPINB3,
C3, COL5A2, GBP1, SEMA3C, ZNF217, PLOD2, CXCL11, NELL2, YWHAE, CES1, HK2, PCNA, APOL1, PLK1, VSIG4, RBM6, CYP4B1, KRT13, NOTCH3, CDK5RAP3, CD163, IKBKE, GPRC5A, TMEM109, STAT1

Set: DGKH
